# AZD2858_A-172

Organism: Homo sapiens
Source: Harmonizome dataset Tahoe Therapeutics Tahoe 100M Perturbation Atlas
Set type: drug perturbation
Association: gene-drug perturbation associations by differential expression of gene following drug perturbation
Measurement: gene expression by RNA-seq

AZD2858 perturbation in A-172 cell line (Tahoe Therapeutics)

Increased expression (100):
HSP90AB1, HSP90AA1, LDHA, CDH13, AKAP12, B2M, CSTB, VIM, ABL2, PLEC, TPM4, IGFN1, IFIT2, TRIO, HNRNPA2B1, HSP90B1, HDAC9, CENPF, CDPF1, PALM2AKAP2, MAP1B, ANKRD11, LOC112694756, TPM3, MT2A,
RPL35A, ASPH, DSPP, ADAMTS6, ITGA3, FTL, SLC39A11, ISG15, FLNA, TPI1, EFNA5, PPP1R15A, TUBB4B, EGFR, LGALS1, IFIT3, IFI6, HSPH1, IFITM3, RPL12, FN1, ALCAM, RPS19, PLOD2, HNRNPH1,
TMSB4X, HSPD1, RPS6, ENO1, RPL37A, DNAJB1, MCL1, SEPTIN7, RPLP1, RPLP2, S100A11, KCNQ5, GADD45A, PBX3, RPS12, ZC3HAV1, RPL11, RPS17, PLXNA2, IRF2BP2, AP2M1, PSMA7, ANKRD1, DGKG, RPL36,
BZW1, RND3, CALM1, DNAJA1, ARHGDIA, HSPB1, SUCNR1, PODXL, LRRFIP1, RPS8, EIF4G1, ITGA6, RPS14, SEC61G, SAMD9, HSPA1B, RPL23, RPLP0, PTPN14, LRRC17, AHNAK2, RPS6KA2, CALD1, LMNA, GBE1

Decreased expression (100):
- DCBLD2 (discoidin, CUB and LCCL domain containing 2)
- GAPDH (glyceraldehyde-3-phosphate dehydrogenase)
- FBN1 (fibrillin 1)
- UBC (ubiquitin C)
- LOX (lysyl oxidase)
- COL3A1 (collagen type III alpha 1 chain)
- COL1A2 (collagen type I alpha 2 chain)
- DLG1 (discs large MAGUK scaffold protein 1)
- FNDC3B (fibronectin type III domain containing 3B)
- OGA (O-GlcNAcase)
- SPARC (secreted protein acidic and cysteine rich)
- COL5A2 (collagen type V alpha 2 chain)
- AKT3 (AKT serine/threonine kinase 3)
- SCD (stearoyl-CoA desaturase)
- TMSB10 (thymosin beta 10)
- CD44 (CD44 molecule (IN blood group))
- AUTS2 (activator of transcription and developmental regulator AUTS2)
- DPYSL3 (dihydropyrimidinase like 3)
- PLAT (plasminogen activator, tissue type)
- KCNMA1 (potassium calcium-activated channel subfamily M alpha 1)
- SBF2 (SET binding factor 2)
- SOD2 (superoxide dismutase 2)
- LOXL2 (lysyl oxidase like 2)
- NHS (NHS actin remodeling regulator)
- ZBTB20 (zinc finger and BTB domain containing 20)
- THBS2 (thrombospondin 2)
- STC1 (stanniocalcin 1)
- SERPINE2 (serpin family E member 2)
- GPC6 (glypican 6)
- COL8A1 (collagen type VIII alpha 1 chain)
- PSD3 (pleckstrin and Sec7 domain containing 3)
- ATP13A3 (ATPase 13A3)
- MAP4 (microtubule associated protein 4)
- FLNB (filamin B)
- NAV1 (neuron navigator 1)
- CD99 (CD99 molecule (Xg blood group))
- KIFAP3 (kinesin associated protein 3)
- IQGAP1 (IQ motif containing GTPase activating protein 1)
- ACTN4 (actinin alpha 4)
- ANXA2 (annexin A2)
- PHLDA1 (pleckstrin homology like domain family A member 1)
- HLA-B (major histocompatibility complex, class I, B)
- GLIS3 (GLIS family zinc finger 3)
- TFPI (tissue factor pathway inhibitor)
- RBM25 (RNA binding motif protein 25)
- ANKRD10 (ankyrin repeat domain 10)
- FTH1 (ferritin heavy chain 1)
- KLF7 (KLF transcription factor 7)
- MEIS2 (Meis homeobox 2)
- MARCHF6 (membrane associated ring-CH-type finger 6)
- PTMA (prothymosin alpha)
- FBXL7 (F-box and leucine rich repeat protein 7)
- GLS2 (glutaminase 2)
- EPAS1 (endothelial PAS domain protein 1)
- APP (amyloid beta precursor protein)
- AHNAK (AHNAK nucleoprotein)
- DSCAM (DS cell adhesion molecule)
- DHRSX (dehydrogenase/reductase X-linked)
- USP34 (ubiquitin specific peptidase 34)
- C1D (C1D nuclear receptor corepressor)
- SEMA5A (semaphorin 5A)
- TMOD1 (tropomodulin 1)
- WWTR1 (WW domain containing transcription regulator 1)
- POLR2A (RNA polymerase II subunit A)
- ANKRD36 (ankyrin repeat domain 36)
- RUNX1 (RUNX family transcription factor 1)
- KDM3A (lysine demethylase 3A)
- PRELID2 (PRELI domain containing 2)
- TTC3 (tetratricopeptide repeat domain 3)
- NF1 (neurofibromin 1)
- MT1X (metallothionein 1X)
- EHBP1 (EH domain binding protein 1)
- HIP1 (huntingtin interacting protein 1)
- P4HA1 (prolyl 4-hydroxylase subunit alpha 1)
- NT5C2 (5'-nucleotidase, cytosolic II)
- FNIP1 (folliculin interacting protein 1)
- ELL2 (elongation factor for RNA polymerase II 2)
- ITGB1 (integrin subunit beta 1)
- GLG1 (golgi glycoprotein 1)
- NAV2 (neuron navigator 2)
- ZEB2 (zinc finger E-box binding homeobox 2)
- TM4SF1 (transmembrane 4 L six family member 1)
- OPTN (optineurin)
- SLC22A23 (solute carrier family 22 member 23)
- ANKRD36C (ankyrin repeat domain 36C)
- SLC25A37 (solute carrier family 25 member 37)
- ARL15 (ARF like GTPase 15)
- DENND5A (DENN domain containing 5A)
- NFAT5 (nuclear factor of activated T cells 5)
- VPS13C (vacuolar protein sorting 13 homolog C)
- SSBP2 (single stranded DNA binding protein 2)
- MAP3K2 (mitogen-activated protein kinase kinase kinase 2)
- NKTR (natural killer cell triggering receptor)
- NAP1L1 (nucleosome assembly protein 1 like 1)
- TANC2 (tetratricopeptide repeat, ankyrin repeat and coiled-coil containing 2)
- SLC6A6 (solute carrier family 6 member 6)
- MBD5 (methyl-CpG binding domain protein 5)
- WDFY1 (WD repeat and FYVE domain containing 1)
- PXDN (peroxidasin)
- KLHL24 (kelch like family member 24)
